Gene set: CPC004 A375 6H-trichostatin a-10.0
Species: Homo sapiens
Database: Enrichr library LINCS L1000 Chem Pert
Set type: genes differentially expressed after treatment with a drug or compound
Resource: https://clue.io/

Up-regulated or higher (177):
H2AX, HFE, AKR1C2, COCH, DPM2, TAF7L, F7, ETV2, NPTN, MAPK9, NAXD, ZNF586, DKK3, CLN5, DST, BHMT2, USP22, BATF, HADHA, GADD45A, PNLIPRP2, CA12, GNAQ, BAP1, DOCK2,
DNAH3, FBXL12, VCAM1, FZD4, ITPK1, DMAC2, ALDH7A1, BMAL1, ARHGAP28, FUT1, AVP, ADRA1A, FBXO24, POU3F2, NPY, HLA-C, CDKN2A, GP6, MPIG6B, DR1, TAF9B, CCNA2, PPP2R5D, GABRA6, DHRS12,
ATXN2L, ZNF862, CXCL10, NR2F6, AURKA, DCLK1, APEH, CGREF1, ATP6V0A2, REX1BD, NR0B2, CCDC144A, LOX, CALM3, CCND1, GRK6, ZNF91, ASCC3, HSP90AA1, CRH, CDKL3, CCP110, ABCA3, COL1A1, CTNNA1,
ITGB3, FAM182B, BNIP3, GINS3, ITGB4, B9D2, PLXND1, RARB, NUDCD3, CA5BP1, GNA15, PLS1, IL17RC, ANKRA2, HLA-F, CORO1A, LDAH, ST3GAL6, APOE, AK2, CYP11A1, DSG2, GNAI2, TCP11L1, RELB,
DNMT3L, CRISP1, ACOX1, ARL4C, GULP1, STK10, CHRDL1, PGM1, GNB1, DDX42, DCTD, CMPK1, CALCRL, ANGEL2, CASQ2, ALOX15, GOLGA1, CPNE6, PLSCR3, NRXN2, DNASE1L3, ABR, HERC6, CCNA1, CCKBR,
BZW1, ANXA7, RETREG2, CPNE3, MAP3K4, ITFG1, ANKRD34C, ABRAXAS2, IL16, CAPZB, CREG1, CACNA1D, LHFPL6, ESRRA, NR0B1, FRMPD1, CAPN9, PLPBP, ORC1, ERBB3, CIB2, NOLC1, KIF18B, ATP6V1F, CD2BP2,
TRIM2, RNH1, DAG1, COL18A1, EMG1, PCDH1, ALAS1, CD44, AGRN, VWA7, ANXA11, COPZ2, MTERF3, FEZ2, MLLT11, LDB1, MCOLN1, CFH, ELK1, HNRNPH2, GHR, CREBL2, COPS8, PAGR1, ADCK2,
PRCP, COPS7B

Down-regulated or lower (140):
- DIAPH1 (diaphanous related formin 1)
- RAB11FIP2 (RAB11 family interacting protein 2)
- GHITM (growth hormone inducible transmembrane protein)
- JADE2 (jade family PHD finger 2)
- GPATCH1 (G-patch domain containing 1)
- NOSIP (nitric oxide synthase interacting protein)
- COL6A1 (collagen type VI alpha 1 chain)
- CCHCR1 (coiled-coil alpha-helical rod protein 1)
- MSH6 (mutS homolog 6)
- H3C8 (H3 clustered histone 8)
- VPS72 (vacuolar protein sorting 72 homolog)
- CDV3 (CDV3 homolog)
- FAM149B1 (family with sequence similarity 149 member B1)
- KNG1 (kininogen 1)
- GGCX (gamma-glutamyl carboxylase)
- CSPG5 (chondroitin sulfate proteoglycan 5)
- CISD1 (CDGSH iron sulfur domain 1)
- GAPDH (glyceraldehyde-3-phosphate dehydrogenase)
- BMP4 (bone morphogenetic protein 4)
- BDH2 (3-hydroxybutyrate dehydrogenase 2)
- BHLHE40 (basic helix-loop-helix family member e40)
- CDC14A (cell division cycle 14A)
- CROCC (ciliary rootlet coiled-coil, rootletin)
- SH3BP5 (SH3 domain binding protein 5)
- ACO1 (aconitase 1)
- HTR3A (5-hydroxytryptamine receptor 3A)
- TNPO2 (transportin 2)
- RECK (reversion inducing cysteine rich protein with kazal motifs)
- B3GALT1 (beta-1,3-galactosyltransferase 1)
- CYP2A7P1 (cytochrome P450 family 2 subfamily A member 7 pseudogene 1)
- CHAT (choline O-acetyltransferase)
- CUL9 (cullin 9)
- ADRA2B (adrenoceptor alpha 2B)
- EIF5A (eukaryotic translation initiation factor 5A)
- ASMT (acetylserotonin O-methyltransferase)
- CNOT7 (CCR4-NOT transcription complex subunit 7)
- ALDH1L1 (aldehyde dehydrogenase 1 family member L1)
- TAF6 (TATA-box binding protein associated factor 6)
- LPGAT1 (lysophosphatidylglycerol acyltransferase 1)
- TDP2 (tyrosyl-DNA phosphodiesterase 2)
- DPYSL3 (dihydropyrimidinase like 3)
- ASGR2 (asialoglycoprotein receptor 2)
- JMJD6 (jumonji domain containing 6, arginine demethylase and lysine hydroxylase)
- ASGR1 (asialoglycoprotein receptor 1)
- EIF4A1 (eukaryotic translation initiation factor 4A1)
- CDK5RAP3 (CDK5 regulatory subunit associated protein 3)
- SESN1 (sestrin 1)
- BLZF1 (basic leucine zipper nuclear factor 1)
- CEP76 (centrosomal protein 76)
- CALY (calcyon neuron specific vesicular protein)
- ADM (adrenomedullin)
- EIF3M (eukaryotic translation initiation factor 3 subunit M)
- DDX3X (DEAD-box helicase 3 X-linked)
- APC2 (APC regulator of Wnt signaling pathway 2)
- ZWILCH (zwilch kinetochore protein)
- DNAH17 (dynein axonemal heavy chain 17)
- ATP2A3 (ATPase sarcoplasmic/endoplasmic reticulum Ca2+ transporting 3)
- ARHGAP33 (Rho GTPase activating protein 33)
- OXA1L (OXA1L mitochondrial inner membrane insertase)
- PPP2R5D (protein phosphatase 2 regulatory subunit B'delta)
- PPIA (peptidylprolyl isomerase A)
- ALX3 (ALX homeobox 3)
- BAHCC1 (BAH domain and coiled-coil containing 1)
- HRC (histidine rich calcium binding protein)
- AASDHPPT (aminoadipate-semialdehyde dehydrogenase-phosphopantetheinyl transferase)
- DSP (desmoplakin)
- ATP6V1C1 (ATPase H+ transporting V1 subunit C1)
- INF2 (inverted formin 2)
- FHL2 (four and a half LIM domains 2)
- DAXX (death domain associated protein)
- CYLD (CYLD lysine 63 deubiquitinase)
- EXOSC4 (exosome component 4)
- HEG1 (heart development protein with EGF like domains 1)
- CBLB (Cbl proto-oncogene B)
- ARHGAP25 (Rho GTPase activating protein 25)
- BICD2 (BICD cargo adaptor 2)
- DDAH2 (DDAH family member 2, ADMA-independent)
- STAT5B (signal transducer and activator of transcription 5B)
- APOBR (apolipoprotein B receptor)
- UBE2L6 (ubiquitin conjugating enzyme E2 L6)
- PRKAR1B (protein kinase cAMP-dependent type I regulatory subunit beta)
- ARL3 (ARF like GTPase 3)
- LYRM1 (LYR motif containing 1)
- CBS (cystathionine beta-synthase)
- ADRA2A (adrenoceptor alpha 2A)
- CALU (calumenin)
- DMAC2L (distal membrane arm assembly component 2 like)
- TSPAN3 (tetraspanin 3)
- CROCCP3 (CROCC pseudogene 3)
- ACTR2 (actin related protein 2)
- CDC14B (cell division cycle 14B)
- ZNF395 (zinc finger protein 395)
- NPAS2 (neuronal PAS domain protein 2)
- IFNA14 (interferon alpha 14)
- GABRR2 (gamma-aminobutyric acid type A receptor subunit rho2)
- H2BC8 (H2B clustered histone 8)
- DEGS1 (delta 4-desaturase, sphingolipid 1)
- CAPN1 (calpain 1)
- ACYP2 (acylphosphatase 2)
- FGA (fibrinogen alpha chain)
- HFE (homeostatic iron regulator)
- METRN (meteorin, glial cell differentiation regulator)
- BCR (BCR activator of RhoGEF and GTPase)
- HCN2 (hyperpolarization activated cyclic nucleotide gated potassium and sodium channel 2)
- ATP5PO (ATP synthase peripheral stalk subunit OSCP)
- LINC01565 (long independently transcribed non-coding RNA 1565)
- NOX4 (NADPH oxidase 4)
- ELK4 (ETS transcription factor ELK4)
- BLK (BLK proto-oncogene, Src family tyrosine kinase)
- CAD (carbamoyl-phosphate synthetase 2, aspartate transcarbamylase, and dihydroorotase)
- CRHR2 (corticotropin releasing hormone receptor 2)
- CTRL (chymotrypsin like)
- PPAN (peter pan homolog)
- IL4R (interleukin 4 receptor)
- ADH5 (alcohol dehydrogenase 5 (class III), chi polypeptide)
- ATP6V0E1 (ATPase H+ transporting V0 subunit e1)
- MAPKAPK2 (MAPK activated protein kinase 2)
- PTPN1 (protein tyrosine phosphatase non-receptor type 1)
- ACVR1 (activin A receptor type 1)
- DGCR11 (DiGeorge syndrome critical region gene 11)
- PCM1 (pericentriolar material 1)
- BIRC3 (baculoviral IAP repeat containing 3)
- KCNA6 (potassium voltage-gated channel subfamily A member 6)
- DOK2 (docking protein 2)
- CD207 (CD207 molecule)
- HNRNPA3P1 (heterogeneous nuclear ribonucleoprotein A3 pseudogene 1)
- TMCO1 (transmembrane and coiled-coil domains 1)
- AGK (acylglycerol kinase)
- CLEC7A (C-type lectin domain containing 7A)
- DYRK1B (dual specificity tyrosine phosphorylation regulated kinase 1B)
- ADRB3 (adrenoceptor beta 3)
- HLA-DMA (major histocompatibility complex, class II, DM alpha)
- ADSL (adenylosuccinate lyase)
- RUVBL1 (RuvB like AAA ATPase 1)
- DICER1 (dicer 1, ribonuclease III)
- BPHL (biphenyl hydrolase like)
- HBB (hemoglobin subunit beta)
- CASP6 (caspase 6)
- JPT2 (Jupiter microtubule associated homolog 2)
- PUS7L (pseudouridine synthase 7 like)
